Gene set: CPC006 AGS 6H-ku 0060648 trihydrochloride-10.0
Species: Homo sapiens
Database: Enrichr library LINCS L1000 Chem Pert
Set type: genes differentially expressed after treatment with a drug or compound
Resource: https://clue.io/

Up-regulated or higher (94):
- CCDC144A (coiled-coil domain containing 144A)
- CD164 (CD164 molecule)
- SOS2 (SOS Ras/Rho guanine nucleotide exchange factor 2)
- TLCD3A (TLC domain containing 3A)
- CA12 (carbonic anhydrase 12)
- AAGAB (alpha and gamma adaptin binding protein)
- NR4A3 (nuclear receptor subfamily 4 group A member 3)
- APOE (apolipoprotein E)
- B9D2 (B9 domain containing 2)
- RSU1 (Ras suppressor protein 1)
- CCNC (cyclin C)
- ODR4 (odr-4 GPCR localization factor homolog)
- GTF2E2 (general transcription factor IIE subunit 2)
- BCL7C (BAF chromatin remodeling complex subunit BCL7C)
- IGHM (immunoglobulin heavy constant mu)
- POU3F1 (POU class 3 homeobox 1)
- GHR (growth hormone receptor)
- DPM3 (dolichyl-phosphate mannosyltransferase subunit 3, regulatory)
- BIRC2 (baculoviral IAP repeat containing 2)
- PSMD10 (proteasome 26S subunit, non-ATPase 10)
- EDEM2 (ER degradation enhancing alpha-mannosidase like protein 2)
- CLTA (clathrin light chain A)
- COCH (cochlin)
- KRIT1 (KRIT1 ankyrin repeat containing)
- CCND2 (cyclin D2)
- PMPCA (peptidase, mitochondrial processing subunit alpha)
- CHRDL1 (chordin like 1)
- ATF5 (activating transcription factor 5)
- TAF9B (TATA-box binding protein associated factor 9b)
- TCP11L1 (t-complex 11 like 1)
- AGRN (agrin)
- IFT122 (intraflagellar transport 122)
- KDM4A (lysine demethylase 4A)
- CCKBR (cholecystokinin B receptor)
- DLGAP4 (DLG associated protein 4)
- BIN3-IT1 (BIN3 intronic transcript 1)
- DIMT1 (DIM1 rRNA methyltransferase and ribosome maturation factor)
- CAPN10 (calpain 10)
- NUBP2 (NUBP iron-sulfur cluster assembly factor 2, cytosolic)
- LAP3 (leucine aminopeptidase 3)
- LDHC (lactate dehydrogenase C)
- C2CD5 (C2 calcium dependent domain containing 5)
- HSPH1 (heat shock protein family H (Hsp110) member 1)
- NPRL3 (NPR3 like, GATOR1 complex subunit)
- ITPR1 (inositol 1,4,5-trisphosphate receptor type 1)
- EI24 (EI24 autophagy associated transmembrane protein)
- C2CD2L (C2CD2 like)
- CALU (calumenin)
- CAPN9 (calpain 9)
- ARHGAP28 (Rho GTPase activating protein 28)
- NR2F6 (nuclear receptor subfamily 2 group F member 6)
- ENPP1 (ectonucleotide pyrophosphatase/phosphodiesterase 1)
- COPS7B (COP9 signalosome subunit 7B)
- GET3 (guided entry of tail-anchored proteins factor 3, ATPase)
- PATJ (PATJ crumbs cell polarity complex component)
- CADM4 (cell adhesion molecule 4)
- GTF2H3 (general transcription factor IIH subunit 3)
- FOXN1 (forkhead box N1)
- JAG2 (jagged canonical Notch ligand 2)
- CRCT1 (cysteine rich C-terminal 1)
- WASHC3 (WASH complex subunit 3)
- ABI2 (abl interactor 2)
- HNRNPA3 (heterogeneous nuclear ribonucleoprotein A3)
- PNP (purine nucleoside phosphorylase)
- ABR (ABR activator of RhoGEF and GTPase)
- POU3F2 (POU class 3 homeobox 2)
- OGFRL1 (opioid growth factor receptor like 1)
- ZNF862 (zinc finger protein 862)
- ERG28 (ergosterol biosynthesis 28 homolog)
- CSAD (cysteine sulfinic acid decarboxylase)
- ZNF821 (zinc finger protein 821)
- CHML (CHM like Rab escort protein)
- GOLGA1 (golgin A1)
- GNB5 (G protein subunit beta 5)
- CIZ1 (CDKN1A interacting zinc finger protein 1)
- BBIP1 (BBSome interacting protein 1)
- DCAF11 (DDB1 and CUL4 associated factor 11)
- NOTCH1 (notch receptor 1)
- XK (X-linked Kx blood group antigen, Kell and VPS13A binding protein)
- NR0B1 (nuclear receptor subfamily 0 group B member 1)
- NEU2 (neuraminidase 2)
- PIGF (phosphatidylinositol glycan anchor biosynthesis class F)
- NR0B2 (nuclear receptor subfamily 0 group B member 2)
- NAXD (NAD(P)HX dehydratase)
- RELB (RELB proto-oncogene, NF-kB subunit)
- COL18A1 (collagen type XVIII alpha 1 chain)
- PTPN21 (protein tyrosine phosphatase non-receptor type 21)
- ZNF83 (zinc finger protein 83)
- DICER1 (dicer 1, ribonuclease III)
- SPAG7 (sperm associated antigen 7)
- CLEC4A (C-type lectin domain family 4 member A)
- CBFA2T2 (CBFA2/RUNX1 partner transcriptional co-repressor 2)
- ADAR (adenosine deaminase RNA specific)
- NSUN3 (NOP2/Sun RNA methyltransferase 3)

Down-regulated or lower (80):
- BMP1 (bone morphogenetic protein 1)
- AIMP2 (aminoacyl tRNA synthetase complex interacting multifunctional protein 2)
- SOX11 (SRY-box transcription factor 11)
- GBP1 (guanylate binding protein 1)
- PLEKHH3 (pleckstrin homology, MyTH4 and FERM domain containing H3)
- RFX5 (regulatory factor X5)
- ATP6V1D (ATPase H+ transporting V1 subunit D)
- FKBP1A (FKBP prolyl isomerase 1A)
- UBE2L6 (ubiquitin conjugating enzyme E2 L6)
- ATP2A3 (ATPase sarcoplasmic/endoplasmic reticulum Ca2+ transporting 3)
- HRH3 (histamine receptor H3)
- DMP1 (dentin matrix acidic phosphoprotein 1)
- EIF1 (eukaryotic translation initiation factor 1)
- ZSCAN12 (zinc finger and SCAN domain containing 12)
- CHI3L1 (chitinase 3 like 1)
- DOK2 (docking protein 2)
- RPA1 (replication protein A1)
- DOK4 (docking protein 4)
- ALOX5 (arachidonate 5-lipoxygenase)
- CYP1A1 (cytochrome P450 family 1 subfamily A member 1)
- CTNNA1 (catenin alpha 1)
- ZSCAN16 (zinc finger and SCAN domain containing 16)
- TSPAN4 (tetraspanin 4)
- CASKIN2 (CASK interacting protein 2)
- IFNA2 (interferon alpha 2)
- NPEPL1 (aminopeptidase like 1)
- TIAM1 (TIAM Rac1 associated GEF 1)
- HAVCR1 (hepatitis A virus cellular receptor 1)
- TNFRSF21 (TNF receptor superfamily member 21)
- AURKA (aurora kinase A)
- SLC3A2 (solute carrier family 3 member 2)
- RFPL2 (ret finger protein like 2)
- COL8A2 (collagen type VIII alpha 2 chain)
- DPP6 (dipeptidyl peptidase like 6)
- FMO2 (flavin containing dimethylaniline monoxygenase 2)
- JADE2 (jade family PHD finger 2)
- ZMYM2 (zinc finger MYM-type containing 2)
- TARBP1 (tRNA guanosine 2 -O-methyltransferase TARBP1)
- ASIC2 (acid sensing ion channel subunit 2)
- NOS3 (nitric oxide synthase 3)
- REEP4 (receptor accessory protein 4)
- FKBP4 (FKBP prolyl isomerase 4)
- SSTR3 (somatostatin receptor 3)
- GMIP (GEM interacting protein)
- PLXNA1 (plexin A1)
- PCM1 (pericentriolar material 1)
- KDSR (3-ketodihydrosphingosine reductase)
- RPL18 (ribosomal protein L18)
- ZYX (zyxin)
- ARHGAP25 (Rho GTPase activating protein 25)
- EDA2R (ectodysplasin A2 receptor)
- FABP7 (fatty acid binding protein 7)
- CRYZ (crystallin zeta)
- SPINK2 (serine peptidase inhibitor Kazal type 2)
- PKLR (pyruvate kinase L/R)
- HOOK1 (hook microtubule tethering protein 1)
- HCN2 (hyperpolarization activated cyclic nucleotide gated potassium and sodium channel 2)
- MACF1 (microtubule actin crosslinking factor 1)
- FGFR2 (fibroblast growth factor receptor 2)
- SH3BP5 (SH3 domain binding protein 5)
- BCL2L10 (BCL2 like 10)
- RREB1 (ras responsive element binding protein 1)
- JUN (Jun proto-oncogene, AP-1 transcription factor subunit)
- XPO7 (exportin 7)
- NIPSNAP2 (nipsnap homolog 2)
- EEF1D (eukaryotic translation elongation factor 1 delta)
- DICER1 (dicer 1, ribonuclease III)
- RGS5 (regulator of G protein signaling 5)
- DIP2A (DIP2 acetate--CoA ligase A)
- GDI2 (GDP dissociation inhibitor 2)
- BCAT1 (branched chain amino acid transaminase 1)
- CAPZB (capping actin protein of muscle Z-line subunit beta)
- TCERG1 (transcription elongation regulator 1)
- ALX3 (ALX homeobox 3)
- TOP2A (DNA topoisomerase II alpha)
- AIM2 (absent in melanoma 2)
- SIKE1 (suppressor of IKBKE 1)
- ZZEF1 (zinc finger ZZ-type and EF-hand domain containing 1)
- MYBL2 (MYB proto-oncogene like 2)
- GNA15 (G protein subunit alpha 15)
